# sirolimus-4431

Organism: Homo sapiens
Source: Harmonizome dataset CMAP Signatures of Differentially Expressed Genes for Small Molecules
Set type: small molecule perturbation
Association: gene-small molecule associations by differential expression of gene following small molecule perturbation
Measurement: gene expression by microarray

Increased expression (99):
- ABL2 (ABL proto-oncogene 2, non-receptor tyrosine kinase)
- ACTC1 (actin alpha cardiac muscle 1)
- ALOX5AP (arachidonate 5-lipoxygenase activating protein)
- ATP2C2 (ATPase secretory pathway Ca2+ transporting 2)
- B3GNT4 (UDP-GlcNAc:betaGal beta-1,3-N-acetylglucosaminyltransferase 4)
- BTF3P11 (basic transcription factor 3 pseudogene 11)
- C22orf46P (chromosome 22 open reading frame 46, pseudogene)
- CASP10 (caspase 10)
- CCL27 (C-C motif chemokine ligand 27)
- CD52 (CD52 molecule)
- CD6 (CD6 molecule)
- CEP162 (centrosomal protein 162)
- CLCN7 (Cl-/H+ antiporter 7)
- CNPY4 (canopy FGF signaling regulator 4)
- CSF1 (colony stimulating factor 1)
- CTSZ (cathepsin Z)
- CYP1B1 (cytochrome P450 family 1 subfamily B member 1)
- CYP2A6 (cytochrome P450 family 2 subfamily A member 6)
- DHRS12 (dehydrogenase/reductase 12)
- DNAJC4 (DnaJ heat shock protein family (Hsp40) member C4)
- DPY19L1 (dpy-19 like C-mannosyltransferase 1)
- DST (dystonin)
- EFNA5 (ephrin A5)
- EGFR (epidermal growth factor receptor)
- ENPEP (glutamyl aminopeptidase)
- ERC2-IT1 (ERC2 intronic transcript 1)
- ETV1 (ETS variant transcription factor 1)
- EVX1 (even-skipped homeobox 1)
- FLOT1 (flotillin 1)
- FOXO4 (forkhead box O4)
- GABARAPL1 (GABA type A receptor associated protein like 1)
- GPLD1 (glycosylphosphatidylinositol specific phospholipase D1)
- GULP1 (GULP PTB domain containing engulfment adaptor 1)
- GYPC (glycophorin C (Gerbich blood group))
- HBP1 (HMG-box transcription factor 1)
- HEG1 (heart development protein with EGF like domains 1)
- HEMK1 (HemK methyltransferase 1, mitochondrial release factors N(5)-glutamine)
- HFE (homeostatic iron regulator)
- ICOS (inducible T cell costimulator)
- IGF1R (insulin like growth factor 1 receptor)
- IRF4 (interferon regulatory factor 4)
- ITGB3 (integrin subunit beta 3)
- ITGB7 (integrin subunit beta 7)
- KCNB1 (potassium voltage-gated channel subfamily B member 1)
- KCNJ5 (potassium inwardly rectifying channel subfamily J member 5)
- KCNN2 (potassium calcium-activated channel subfamily N member 2)
- KLF1 (KLF transcription factor 1)
- KLHL24 (kelch like family member 24)
- LAMA4 (laminin subunit alpha 4)
- LILRB2 (leukocyte immunoglobulin like receptor B2)
- LLGL1 (LLGL scribble cell polarity complex component 1)
- LOC79999
- LPL (lipoprotein lipase)
- LSM14B (LSM family member 14B)
- LTC4S (leukotriene C4 synthase)
- MAGI2 (membrane associated guanylate kinase, WW and PDZ domain containing 2)
- MCF2L (MCF.2 cell line derived transforming sequence like)
- MIA (MIA SH3 domain containing)
- N4BP2L2-IT2 (N4BPL2 intronic transcript 2)
- NCOR2 (nuclear receptor corepressor 2)
- NIPAL2 (NIPA like domain containing 2)
- NNMT (nicotinamide N-methyltransferase)
- NPAS3 (neuronal PAS domain protein 3)
- PALM (paralemmin)
- PART1 (prostate androgen-regulated transcript 1)
- PBX2 (PBX homeobox 2)
- PDE3B (phosphodiesterase 3B)
- PIGR (polymeric immunoglobulin receptor)
- PIM1 (Pim-1 proto-oncogene, serine/threonine kinase)
- PIP5K1A (phosphatidylinositol-4-phosphate 5-kinase type 1 alpha)
- PPIL2 (peptidylprolyl isomerase like 2)
- PRB4 (proline rich protein BstNI subfamily 4)
- PRY (PTPN13 like Y-linked)
- PTGER3 (prostaglandin E receptor 3)
- PTPRR (protein tyrosine phosphatase receptor type R)
- RABEP2 (rabaptin, RAB GTPase binding effector protein 2)
- RIMS3 (regulating synaptic membrane exocytosis 3)
- RND1 (Rho family GTPase 1)
- RPLP2 (ribosomal protein lateral stalk subunit P2)
- SCN11A (sodium voltage-gated channel alpha subunit 11)
- SCN8A (sodium voltage-gated channel alpha subunit 8)
- SLC17A7 (solute carrier family 17 member 7)
- SLC2A1 (solute carrier family 2 member 1)
- SLC44A4 (solute carrier family 44 member 4)
- SLC52A1 (solute carrier family 52 member 1)
- SMARCA1 (SNF2 related chromatin remodeling ATPase 1)
- STAT2 (signal transducer and activator of transcription 2)
- SULT1C2 (sulfotransferase family 1C member 2)
- TASL (TLR adaptor interacting with endolysosomal SLC15A4)
- TNPO2 (transportin 2)
- TP53I11 (tumor protein p53 inducible protein 11)
- TPM1 (tropomyosin 1)
- TRD (T cell receptor delta locus)
- TSPAN9 (tetraspanin 9)
- TXK (TXK tyrosine kinase)
- WSB1 (WD repeat and SOCS box containing 1)
- ZBTB20 (zinc finger and BTB domain containing 20)
- ZCCHC14 (zinc finger CCHC-type containing 14)
- ZFYVE9 (zinc finger FYVE-type containing 9)

Decreased expression (98):
LIPG, SOX12, ZNF141, SIAH2, NDUFAF4, POLR3D, PLXNA3, DDX31, USB1, COBL, SERGEF, PTGFR, TAB1, ZNF197, XRCC3, ZNF747, RASSF1, RRP9, RRS1, WDR3, CHN1, TRIM16, MYLIP, SLC9A1, FIP1L1,
MTCL1, BYSL, JMJD4, TUBA3C, C12orf43, DNAJC13, ZNF329, NOP2, HOXC5, WDR43, WDR46, ARHGEF16, SMARCD3, SELL, PUM3, OPA3, BTC, BIRC3, TIMM50, KCTD5, CCNJL, ABCA11P, LZTR1, THOP1, LRP3,
COLGALT2, HOMER2, ARL4A, PDSS1, H4C5, H2BC11, TIGAR, NOC4L, NXT1, HOXC10, BCL11B, H4C3, CENPB, ZNF215, CAPN15, APLP1, URB2, IFRD1, PTX3, CCNJ, DBF4B, LETM1, VWA1, SPTBN2, MTA2,
ADGRB2, CRYBB2P1, NOL6, HAS2, PC, ECM1, PDSS2, PYCR3, TUBA3D, MBIP, GPR87, CCP110, CAMKMT, DDIT4, GTF3C5, PIM2, AIRIM, SNHG3, LYPD3, TIPIN, MNS1, TSKU, SOWAHC
